Organism: Homo sapiens
Source: Harmonizome dataset LINCS L1000 CMAP CRISPR Knockout Consensus Signatures
Set type: gene perturbation
Association: gene-gene associations by differential expression of gene A following perturbation of gene B
Measurement: gene expression by L1000 assay

Increased expression (250):
RPS4Y1, NVL, DEGS1, FIS1, MLPH, PFKM, TBC1D9, PRUNE2, HSPB1, CD320, ACSL1, ABCC4, RAPSN, BCHE, RXRA, AGR2, KAZN, CLGN, NFATC3, TGM2, NEFH, CCL19, SLIT2, MAGED1, KCND3,
MRPS2, PACSIN2, UBL3, RHOB, RERE, CIT, EFNB2, ACP3, COL4A3, SERPINF1, DCLK1, AKR1B1, REEP1, ATP8A1, NR2F2, GNA11, PLA1A, NAV2, SVIL, TOX3, ARG1, UBR4, INPP5A, EXPH5, DES,
STK26, CROCCP2, RAD23B, LSS, MMP1, CPM, TRAPPC3, FUS, UGCG, TBC1D4, CCP110, SLC44A4, CNPY3, FBXO11, GPX3, KDM5D, MAOA, LAMC1, TXNIP, OLFM1, PTCH1, SETBP1, NUMA1, NXN, ARHGAP29,
ZBTB18, DMXL2, LGR5, SERPINB8, ANXA6, KANK2, DAPK1, PCP4, ENO2, NPY, RRM2, FASN, KLK2, EIF3B, TNFSF13B, TSPAN7, KLK3, PRC1, EIF1AY, SMARCA4, LUC7L3, SYNE2, SEMA4C, LPCAT1, CSGALNACT1,
IRS2, NAPA, NFKB2, CLDN3, SEC16A, GRIA2, LTF, SRRM2, PTP4A2, OTUD3, APMAP, CTH, PRPF19, NUDT15, PIN1, CLDN4, CTSH, CYP2B6, PLK2, APOBEC3B, ABCB6, INSM1, ENC1, WASL, SLC19A2,
LONP2, TOP2A, ILF3, GUCY1B1, SIDT2, OGDH, WDR6, LDOC1, PFKL, GAS2, PER3, PARM1, NSD2, FOXM1, AMACR, SPEN, SYNE1, ING3, CALML5, HSPB8, PTGES, CCDC86, CUX1, GRB14, TBL1X,
PHF1, FEN1, EPB41L2, RBM14, ESR1, SLC3A1, EMP3, TENM1, SHROOM2, CCL20, ADGRF5, ARID1A, DNMT1, PRP4K, TNNC2, VPS37C, HERPUD1, TRRAP, GRSF1, EPHB2, SORBS2, FAM13A, TNFAIP2, EML3, RPL10,
ZMIZ2, YME1L1, PRUNE1, NUSAP1, CDK11A, USP7, CAMKK2, TMEM131L, CS, TIMELESS, CENPU, ALDH2, S100A12, AKAP8, UBP1, MPPED2, SKIC2, TJP2, ARHGAP6, DDX39A, TARDBP, TSPAN12, RAB3B, FCN1, SCUBE2,
USP13, PTP4A3, RNF144A, CCDC47, DSC1, PRMT1, CNTNAP2, CHD8, KLHL41, NEDD4L, ACACA, LRRC47, PILRB, ENO3, SLTM, RETREG1, SEMA4D, PIEZO1, RPRD2, ECHDC2, SLC19A1, ASCL1, EIF2AK3, NR5A1, CITED2,
FLRT3, ATP6V1B2, BIN1, NAV3, PGGHG, PPP3CB, DUSP5, CDC25B, TFPI2, SCAF4, CLSTN1, PPFIA4, RTN2, LRIG1, SFTPD, MSRB2, ACADVL, TBC1D8, BANK1, CLEC16A, CACNA2D2, SRRM1, HOOK2, TCTA, NELFB

Decreased expression (249):
ANXA1, SERPINB5, SPRR3, RGCC, ADO, CA2, AREG, TM4SF1, ACTA2, DKK1, KRT14, ADM, KRT5, GABRP, CSTA, S100A10, EGR2, PTHLH, DSG3, LGALS4, THBS2, KRT17, PHLDA1, NTRK2, SOX9,
CLEC2B, KRT6B, ZFP36L2, FABP4, SPINK1, GJA1, STC2, SPRR1A, KLK10, FABP5, DAXX, KRT19, PI3, KRT15, SCRG1, TRIM29, ADD3, CHAC1, HOPX, AK4, ADIRF, ZNF395, SPRR1B, GSTM3, TRPS1,
IFI27, AMIGO2, KRT13, XIC, GPX2, TGIF1, LINC00623, EIF5A, PFKFB3, POSTN, AKR1C3, INHBB, MAGEA3, FDX1, TOX, CLTB, MT1X, SIRPA, TP53I3, ABLIM1, GOLT1B, EIF2S3, CPNE1, SPRR2B, EFEMP1,
S100A2, CIAO3, ATF3, MXRA5, RNF128, RBM34, CALB1, ID1, SERPINA1, EMP1, FCGBP, BHLHE41, TSPAN3, MUC5AC, IL1RN, KRT23, PLAU, VNN1, HS2ST1, DDX21, BGN, DKK3, SDC4, TRAM1, VSNL1,
FEZ1, CAMK2N1, GMDS, ISG20, LY96, SULF1, FN1, EFHD1, SELENOP, SLC2A10, AQP1, ALCAM, CEMIP, RAB29, DHRS9, PITX1, MT1HL1, SERPINB1, TCEA1, GLUL, SAMD9, ST14, H2AC6, COL5A2, BBOX1,
SERPINA5, IL1R2, TFF2, JAM2, SLPI, ANXA2P2, CALML3, DPYSL3, LMO2, ECM1, ID3, RARRES1, CX3CL1, CXCL8, EVI2A, CEACAM5, TRIM22, GSTA1, KRT16, MCL1, ACKR3, SH3GLB1, CCN2, CYTL1, PIM1,
TACSTD2, VTCN1, PDCD4, HLA-B, MAP7, KDSR, HEPH, SIRT3, CLDN7, SGK1, ASPH, LYZ, COL3A1, TM4SF4, ATP6V1H, GRAMD2B, TPBG, SPATA2L, HACD2, IL17RB, CHPT1, MBD2, NT5E, IFNGR1, ETHE1,
RAP1B, RCAN1, PPA1, DOK5, MDFIC, F3, FGF1, NDUFB5, SGCE, MT1H, NXT2, F2RL1, COX5A, NRBF2, MEX3C, RTP4, FGB, NFATC1, SRPX2, TFRC, CBFB, PLPBP, LMCD1, KRT6A, SNAI2,
MXRA7, ARTN, AHCY, RBMS1, CD52, SSPN, PPBP, SLC35G2, LAMB3, CFD, ALB, TESC, BMAL1, CRIP1, ALDH5A1, PRKD3, INHBA, GBP2, SCAND1, RIPK2, MXI1, IFI16, MT2A, RRS1, RASSF2,
AQP3, GREM1, DSP, MPO, UPP1, GCNT3, DAD1, ADAM28, HSD17B2, LCP1, ARHGEF6, CDH13, IGFBP6, MAB21L2, LRRN3, STON1, S100A8, HEY1, PTGER4, CPE, CD59, THBS1, DAB2, GSN

Gene set: CACNA1I
calcium channel, voltage-dependent, T type, alpha 1I subunit. This gene encodes the pore-forming alpha subunit of a voltage gated calcium channel. The encoded protein is a member of a subfamily of calcium channels referred to as is a low voltage-activated, T-type, calcium channel. The channel encoded by this protein is characterized by a slower activation and inactivation compared to other T-type calcium channels. This protein may be involved in calcium signaling in neurons. Alternate splicing results in multiple transcript variants. [provided by RefSeq, Oct 2011] (NCBI Entrez Gene Database, 8911)
Link: https://ncbi.nlm.nih.gov/gene/8911
